CRCGN014_HEPG2_24H:O12
Homo sapiens, Harmonizome dataset Carcinogenome Chemical Perturbation Carcinogenicity Signatures

4-(4-aminobenzyl)phenylamine 20.17 um perturbation at 24 h in HEPG2 (Carcinogenome)

Set type: small molecule perturbation
Association: gene-small molecule perturbation associations by differential expression of gene following small molecule perturbation
Measurement: gene expression by L1000 assay

Increased expression (13):
- CXCL2 (C-X-C motif chemokine ligand 2)
- AMDHD2 (amidohydrolase domain containing 2)
- PLS1 (plastin 1)
- TREM1 (triggering receptor expressed on myeloid cells 1)
- PRR15L (proline rich 15 like)
- H2BC12 (H2B clustered histone 12)
- ZBTB35 (zinc finger and BTB domain containing 35)
- DYRK3 (dual specificity tyrosine phosphorylation regulated kinase 3)
- TBXA2R (thromboxane A2 receptor)
- SMARCD2 (SWI/SNF related BAF chromatin remodeling complex subunit D2)
- KIF20A (kinesin family member 20A)
- HLA-DRA (major histocompatibility complex, class II, DR alpha)
- CHN1 (chimerin 1)

Decreased expression (14):
CAB39, ZNF586, PCNA, ST6GALNAC2, DNM1L, LDHD, ZMIZ1, GOLT1B, TLR4, ID2, LRRC41, SLC7A5, DDX3Y, CST4
